Gene list: tanespimycin-986
Species: Homo sapiens
Database: Harmonizome dataset CMAP Signatures of Differentially Expressed Genes for Small Molecules
Set type: small molecule perturbation
Association: gene-small molecule associations by differential expression of gene following small molecule perturbation
Measurement: gene expression by microarray

Increased expression (100):
- ADCY7 (adenylate cyclase 7)
- APBB2 (amyloid beta precursor protein binding family B member 2)
- ATP8B2 (ATPase phospholipid transporting 8B2)
- ATXN3 (ataxin 3)
- B3GNT3 (UDP-GlcNAc:betaGal beta-1,3-N-acetylglucosaminyltransferase 3)
- BMP2K (BMP2 inducible kinase)
- BTF3P12 (basic transcription factor 3 pseudogene 12)
- CA11 (carbonic anhydrase 11 (inactive))
- CA4 (carbonic anhydrase 4)
- CABIN1 (calcineurin binding protein 1)
- CCNG2 (cyclin G2)
- CD79B (CD79b molecule)
- CDH8 (cadherin 8)
- CDK3 (cyclin dependent kinase 3)
- CDKN2D (cyclin dependent kinase inhibitor 2D)
- CHORDC1 (cysteine and histidine rich domain containing 1)
- COL1A2 (collagen type I alpha 2 chain)
- CROCC (ciliary rootlet coiled-coil, rootletin)
- CSRP2 (cysteine and glycine rich protein 2)
- CWC25 (CWC25 spliceosome associated protein)
- DBF4B (DBF4B-CDC7 kinase regulatory subunit)
- DNAJA1 (DnaJ heat shock protein family (Hsp40) member A1)
- DNAJB1 (DnaJ heat shock protein family (Hsp40) member B1)
- DNAJB4 (DnaJ heat shock protein family (Hsp40) member B4)
- DSPP (dentin sialophosphoprotein)
- EDEM1 (ER degradation enhancing alpha-mannosidase like protein 1)
- EMID1 (EMI domain containing 1)
- ERP44 (endoplasmic reticulum protein 44)
- FHL1 (four and a half LIM domains 1)
- GLP1R (glucagon like peptide 1 receptor)
- GLRX (glutaredoxin)
- GNAS (GNAS complex locus)
- GRM8 (glutamate metabotropic receptor 8)
- GSTA3 (glutathione S-transferase alpha 3)
- HERPUD1 (homocysteine inducible ER protein with ubiquitin like domain 1)
- HMGCS1 (3-hydroxy-3-methylglutaryl-CoA synthase 1)
- HMOX1 (heme oxygenase 1)
- HSP90B1 (heat shock protein 90 beta family member 1)
- HSPA1A (heat shock protein family A (Hsp70) member 1A)
- HSPA4L (heat shock protein family A (Hsp70) member 4 like)
- HSPA6 (heat shock protein family A (Hsp70) member 6)
- HSPH1 (heat shock protein family H (Hsp110) member 1)
- IFIH1 (interferon induced with helicase C domain 1)
- IGHG1 (immunoglobulin heavy constant gamma 1 (G1m marker))
- MANF (mesencephalic astrocyte derived neurotrophic factor)
- MAP1B (microtubule associated protein 1B)
- METTL5 (methyltransferase 5, N6-adenosine)
- MLLT11 (MLLT11 transcription factor 7 cofactor)
- NAG18
- NAP1L2 (nucleosome assembly protein 1 like 2)
- NF2 (NF2, moesin-ezrin-radixin like (MERLIN) tumor suppressor)
- NRF1 (nuclear respiratory factor 1)
- OR7E156P (olfactory receptor family 7 subfamily E member 156 pseudogene)
- P4HA2 (prolyl 4-hydroxylase subunit alpha 2)
- PAX8 (paired box 8)
- PCDHA5 (protocadherin alpha 5)
- PIM2 (Pim-2 proto-oncogene, serine/threonine kinase)
- PKD1L1-AS1 (PKD1L1 antisense RNA 1)
- PLA2G3 (phospholipase A2 group III)
- PLK4 (polo like kinase 4)
- PTGER3 (prostaglandin E receptor 3)
- RAPSN (receptor associated protein of the synapse)
- RBM5 (RNA binding motif protein 5)
- RDH11 (retinol dehydrogenase 11)
- RGS12 (regulator of G protein signaling 12)
- RGS2 (regulator of G protein signaling 2)
- RNASE4 (ribonuclease A family member 4)
- RPL23AP32 (ribosomal protein L23a pseudogene 32)
- RPS3A (ribosomal protein S3A)
- SEC24D (SEC24 homolog D, COPII component)
- SEL1L (SEL1L adaptor subunit of SYVN1 ubiquitin ligase)
- SERPINH1 (serpin family H member 1)
- SH3BGR (SH3 domain binding glutamate rich protein)
- SLAMF7 (SLAM family member 7)
- SLC30A5 (solute carrier family 30 member 5)
- SLC7A11 (solute carrier family 7 member 11)
- SNAPC5 (small nuclear RNA activating complex polypeptide 5)
- SOS2 (SOS Ras/Rho guanine nucleotide exchange factor 2)
- SPRR1A (small proline rich protein 1A)
- SRD5A3 (steroid 5 alpha-reductase 3)
- SSX1 (SSX family member 1)
- STK17B (serine/threonine kinase 17b)
- TENT5C (terminal nucleotidyltransferase 5C)
- TES (testin LIM domain protein)
- TIGD6 (tigger transposable element derived 6)
- TMED7 (transmembrane p24 trafficking protein 7)
- TRIM2 (tripartite motif containing 2)
- TSGA10 (testis specific 10)
- TSPYL2 (TSPY like 2)
- TSSK2 (testis specific serine kinase 2)
- TTLL1 (TTL family tubulin polyglutamylase complex subunit L1)
- TUBA3C (tubulin alpha 3c)
- UTY (ubiquitously transcribed tetratricopeptide repeat containing, Y-linked)
- VPS37A (VPS37A subunit of ESCRT-I)
- ZNF165 (zinc finger protein 165)
- ZNF222 (zinc finger protein 222)
- ZNF227 (zinc finger protein 227)
- ZNF350 (zinc finger protein 350)
- ZNF419 (zinc finger protein 419)
- ZNF571 (zinc finger protein 571)

Decreased expression (100):
AAAS ACKR3 ADCY6 ADGRA3 AEN ANKRD28 ARRB2 BACE1 BCL11B BIK BTBD2 CAMTA1 CCDC15 CCNE1 CDCA4 CEBPA CHAC1 COA7 COQ8A CRYZL1 CTDSP1 CYP1A1 CYP26A1 DBNDD1 DNM1
DNMBP DSCAM E2F1 ECHDC3 EFNA1 EGR3 ESRP2 FBXW7 FHOD1 FJX1 FOXC1 GFOD1 GJA1 GNL1 GPR19 GRWD1 ID1 ID2 IER2 INPP5F IRAK4 JADE1 JUNB KDM7A KLF10
KLF11 LINC00115 LMCD1 LRFN4 LRP3 LY6G5C MACROH2A2 METTL8 MINDY1 MKNK1 MNS1 MOAP1 MYC NFKBIA NR1H3 NUP42 ORAI3 P2RY2 PAQR6 PCF11 PLD3 PMM1 PRR7 PTCD2 RBM14
RBM38 RFTN1 RGS16 RIC8B RRS1 SEMA4C SKA1 SLC27A6 SLC6A14 SMAD7 SPATA2L ST3GAL1 STBD1 SYTL2 TEAD4 TELO2 TIPIN TMEM62 TRAPPC12 TRMT1L TWNK ZBED1 ZBTB24 ZFTA ZXDC
